GPR4 knockdown 96h PC3
Homo sapiens, Enrichr library L1000 Kinase and GPCR Perturbations

Set type: genes differentially expressed after knockdown, knockout, mutation or overexpression of the named gene
Resource: https://clue.io/

Up-regulated or higher (300):
RAP1GAP, PSMA6, SARDH, LOC145678, C10orf95, ALKBH4, ABCA6, DAGLA, HYAL1, NPIPB3, RBMS2, CDS1, HDAC6, CYBC1, ZNF205-AS1, COQ8A, MYL12A, PLEKHB1, GSPT1, GZMM, TSSK2, UBTD1, CNGB1, BAZ2A, GAP43,
LOC729164, PLA2R1, SPAG5, AFF3, SFRP5, RPS27A, ADAR, CXCL6, LRP3, NCOA3, ZNF471, PTPRR, KRT19P2, FASTK, IMPG2, FAM215A, CASP2, LPCAT1, ACOX1, CNOT6, SMR3A, IL9R, ULBP1, PLAG1, TK2,
B3GALT1, CREBZF, ZNF749, SLC8B1, RPUSD2, ZNF688, LILRA5, OR7C1, KIAA0087, SSTR3, SPP1, AGPS, KDELR1, GPR32, RAB4A, NOCT, CD8B, PPARD, DNAAF2, FNBP1L, DMWD, NET1, B9D2, PRKAG2, KRTAP4-7,
MFN1, HES2, ATP6V0A2, PTPRA, FOXJ2, ZNF446, SIPA1L1, SCAND2P, TPSG1, MAMLD1, NDRG3, PPP2R2B, ANKLE2, CYP1A2, PPFIA2, SRPK2, ETV3, KRTAP5-9, CDON, ZNF480, RBP3, NFKBIA, MSI1, ONECUT1, SOX4,
RXFP3, NBR1, MTF2, SPINT1, SLC6A7, ARID5A, TAF4, AVPR2, SYT12, SLC26A1, APC, SYNGR3, QSER1, ARNT, PPIL2, RYR2, MAPK9, GPRC5D, ZSCAN18, SMC4, PSMD2, URB2, CMTR1, SKI, ALDH2,
SH3BP4, KCNH1, LY6G6E, EMC6, KHDC4, TUB, RIPOR1, SV2B, CTAGE11P, TAAR3P, PSORS1C1, RRN3P1, ZNF549, QTGAL, THNSL2, LRIT1, MTPAP, RPL27A, VPS37A, CBLB, PIP4K2A, LOC100130331, UTY, RPLP2, DONSON,
COQ8B, KLHL1, MORF4L1, OAS1, ANKRA2, ACYP2, RREB1, HLA-A, WAC, PSKH1, NDST1, FAAH, TNNI2, MYT1, FNBP1, PCDHA10, MISP, GMDS, WDR45B, MYO7A, LARP4B, CATSPERB, TBC1D2B, PCK2, BAZ1B,
MAGEC3, KLC2, BNIP2, POLR3B, ZNF669, MS4A3, CAPN1, REST, SLC7A11, BFSP1, ZSCAN5A, GYS2, CCDC57, HMGN1, TRIM52, SRGAP3, CHRNB1, WDR48, DALRD3, TMEM258, NADSYN1, EPB41L4A-DT, PSMD9, TLR4, RHEB,
TSR2, FAM120C, MGRN1, TNFRSF10B, ANXA2P1, WNT7A, FOXD3, MVP, CACNA1G, AAK1, PSMD13, DDIT4, RRN3, PPCDC, KPNA2, RPS7, SLCO5A1, BTBD8, ARHGDIG, RFX1, H4C7, BCAS4, MED12, H1-1, ARHGEF15,
LRRC42, USP7, GSTCD, NPAP1, INPPL1, ACTG1, BMP10, HSBP1, LONRF3, TGM2, BRF1, RPL17, TAS2R7, TNNI3K, MRPL41, OR7E19P, GPATCH4, FST, CCDC40, WNT1, HES1, DCAKD, POU4F3, VPS53, ETNK1,
STRN, GSTZ1, SBNO1, FETUB, SOX14, MCF2L, SETD6, GDI2, MC5R, ZNF84, DDR1-DT, RECQL, ZIC4, NAP1L1, PDGFA, HOXD12, LRP5, NPAS2, PPP1R12A, ZNF155, LAMA3, AFF4, ZC3H7A, CCDC92, SPTBN1,
KIF5B, ADAM11, MARCHF7, SSTR5, HTR7P1, MIP, UBE2D2, CADM3, DPM3, TMEM165, SYNRG, TAS2R9, DAG1, STAM2, DLEC1, USP5, GPNMB, CEP97, PLA2G10, TRIM5, RAD52, JPH2, BRAF, TMEM80, SPTLC2

Down-regulated or lower (300):
PNP, PYHIN1, SLITRK2, PDC, LOC100127886, MAPK13, ZNF223, ALOX12B, FZD9, MSRB1, THOC5, NECTIN3, EFCAB14, STK39, SHQ1, RND3, USP27X, SOX12, IGFBP4, GALNT8, CC2D2B, SP110, RAD51B, NT5DC2, PHKA1,
FAM153A, EPX, EML3, DNMT1, BRSK2, SLC35B1, DYNC1LI1, MRPS16, APBB1IP, ANXA7, RPS12, TOP3A, MRPS31, SLC39A1, H4C1, STEEP1, MTERF4, ELAC2, TNKS2, GNMT, STAG1, NUP85, RPLP0, KIF20A, OR12D2,
SKIC3, GK3, PAF1, ADAMTSL2, CA6, CCNB2, FYCO1, SLC18A1, TIMM10, RUBCNL, PURG, NOL8, CPVL, CLOCK, EMSY, CTRL, TROAP, IFNA5, ZNF415, SEPHS1, UBE3A, DENND2A, CIITA, TRIM9, OR7E24,
MCAT, WASHC5, AMOT, RAB40A, GMNN, SCLY, SMO, OR2W1, RPS3, CCL11, MED22, FKBP15, WNT8B, R3HDM1, LDHB, ITGAE, NSD1, NOL6, RNASEH2B, GPR85, CHODL, HTR1D, RO60, UBE3B, SORCS3,
KLK15, RPLP1, TRMT13, MRPS2, CLCA3P, PCDH11Y, CT55, CLDN6, RPS6KA6, FBXL8, PIN4, PCDH11X, CCDC91, REXO4, SURF2, PIN1, ADGRD2, SPAG16, FGF23, NDUFB5, RFWD3, CSAD, MYBBP1A, RPL39L, BPESC1,
ERCC1, CRADD, KCNH6, CBR4, MGC2889, KLHL22, RPS27, MLST8, TRO, COPS2, FHL2, PLAA, MAP2K7, PES1, ATOSB, PRKCB, PPBPP2, TRAM2, SLC22A11, ZNF407, CEP57, CUTC, PVT1, PFDN1, PBOV1,
COX15, MS4A2, RPSA, HNRNPA3P1, GMPR2, MDFI, GNGT1, HPS1, ZNF507, GPR135, HPF1, PICK1, LHX5, SPTBN4, MED14, SAP18, PPM1G, REX1BD, GARNL3, SNAPC4, TAL1, CRYBB2P1, CPN2, CYFIP1, CDK8,
THOP1, RPF1, TMEM209, CD320, LINC00474, SEL1L, INSRR, C2orf72, LDAH, ENOPH1, FAM224A, DTWD1, LGALS3BP, FMO1, MRPS14, PRR3, RAD21L1, ARHGEF5, IFNW1, EMILIN2, RPL21, P2RY1, TAS2R13, MLH1, NDST2,
C13ORF41, NOP56, FCRL2, TBX2, DNAJC24, NOX5, HPRT1, FUZ, HCG4B, NELFCD, FAM13C, RPS28, TIMM10B, MSC, MKI67, PRIM1, DOP1A, SMC1A, CCHCR1, DNASE2, STAMBPL1, RPS19, RASA3, NT5DC3, PRKCI,
ARL5A, CASP10, CYLC1, ASF1A, AMDHD2, PRDM5, EXOSC1, TSBP1, TRMT5, ANKH, NR1H2, H2BC7, TIMM8A, NME3, NR2E3, DLX4, DNM2, VPS45, PDE6C, RRP9, CC2D1A, EIF3D, HOXD9, PCSK6, HS2ST1,
FXYD2, CCL8, ALDH9A1, EXTL3, USP8, ACAT2, MRPL46, PCDHGA3, HOXA2, MMP14, MORC1, NUDT4, ECD, FRK, IHH, ZDHHC6, SLC19A4P, ROBO4, ARMC8, VPS33A, ZSCAN32, TGFB1, VENTX, CRBN, SGF29,
LTBP4, RUFY3, MTREX, COQ4, ADH5, UPK1A, LOC100507164, THADA, SULT1C2, OPRM1, CTAGE1, CYP2E1, CHRM5, OR1A1, ADAM22, ABHD10, ST8SIA3, ATP1B4, ZFTRAF1, OR2J2, MRTO4, PGAP2, TNP2, CENPM, MCMBP
